Set: Suprofen
Species: Homo sapiens
Database: Enrichr library LINCS L1000 Chem Pert Consensus Sigs
Set type: genes differentially expressed after treatment with a drug or compound
Resource: https://maayanlab.cloud/sigcom-lincs/#/Download

Up-regulated or higher (241):
A2M, ABCC5, ABHD2, ACKR3, ACOT9, ACVR1, ADM, AFP, AGR2, AGT, AHCYL1, AHSG, AK4, AKAP1, AKT3, ALAD, ALDH1A1, ALDH3A1, ALDH6A1, ALDOC, ANG, ANGPT1, ANXA6, APOA2, APOO,
ARHGAP6, BLNK, BMP4, BSPRY, CALB1, CCNB1IP1, CCNG1, CD52, CD9, CDH3, CEACAM5, CEACAM6, CLDN10, COBLL1, COL1A2, COL6A3, CPA3, CPS1, CREB3L1, CRYM, CSTB, CTNNA1, CXCL1, CXCL3, CXCL5,
CYCS, DAB2, DAPK1, DHRS3, DHTKD1, DSG3, DUOX2, DUT, ELF3, EMP1, EPB41L4B, EPHA3, ERAP2, ESRP1, F2RL1, F3, F5, FAM107A, FGF13, FLNA, FNBP1, FXYD3, GALNT12, GALNT7, GATM,
GNAQ, GOLGA8A, GOLM1, GPI, GPM6B, GPRC5A, GPX2, GSTP1, HACD1, HAUS4, HDHD3, HERC6, HEY1, HHEX, HLF, HS3ST1, HSD17B4, ID1, IDH2, IFRD2, IGFBP5, IGSF3, IKZF1, IMPA2, IMPDH2,
IPCEF1, IPO7, ITGB1BP1, KANK1, KCNJ16, KLF4, KRAS, LLGL2, LMO4, LRP4, LRRC59, LTBP1, LTF, LYN, MAP7, MAPK6, MMP1, MMP12, MMP3, MSH2, MSL1, MSMB, MUC13, MUC4, MYO5C,
NACC2, NASP, NAV2, NCAN, NCOA1, NCOA4, NEBL, NFATC4, NHERF1, NME4, NQO1, NR1D2, NRN1, NTS, PBX3, PCDH9, PCNA, PCOLCE2, PCP4, PDE4DIP, PDE8B, PDHA1, PDIA3, PEBP1, PER3,
PFKP, PHACTR2, PHLDA1, PHYH, PITX1, PKM, PLBD1, PLCB4, PLIN3, PLN, PLOD2, PLPP3, PLS3, POLG2, PPM1H, PRKCD, PRPF4, PRR15L, PRR16, PSRC1, RAB3B, RAD23B, RAP2A, RBPMS, RGS10,
RHOB, RPL14, RPS6KA2, RRAGD, RRAS, RRS1, S100P, SAT1, SCD, SCD5, SCYL3, SDC2, SELL, SERPINB3, SERPINB4, SERPINE2, SFN, SHB, SLC25A12, SLC26A4, SMAD1, SMAGP, SMS, SNX5, SOD2,
SORBS2, SORD, SOX9, SPARC, SPOCK1, SPP1, SPRR3, SRC, STEAP1, SULT1C2, TARBP1, TCIM, TF, TFCP2L1, TFF1, TGIF1, TICAM1, TJP2, TKT, TM4SF1, TMC5, TNC, TOX3, TPM2, TRAF3IP2,
TRIP6, TSPAN1, TSPAN8, TUBB2A, TYRP1, UBQLN2, WFDC1, WNT5A, WNT5B, WSB2, ZBTB18, ZC2HC1A, ZIC1, ZNF430, ZNF652, ZNF91

Down-regulated or lower (249):
ABCA8, ADCY7, ADGRG2, AEBP1, AKR7A2, ALOX15B, ALOX5, AMIGO2, ANKS1A, APOD, AREG, ASNS, ASS1, AXL, BCAM, BCHE, BEX3, BST2, C1QA, C1QB, C1R, C1S, C3, C7, CALCB,
CASP1, CASP10, CASP2, CASP8, CCL5, CD163, CD1E, CD40, CD55, CD96, CDH19, CDH6, CDKN2C, CEBPB, CFD, CHN1, CHORDC1, CHP2, CHSY1, CILP, CLEC2B, CLIC5, CLU, CNPY3, COL11A1,
COL14A1, COL6A2, COMP, CPB1, CRISPLD2, CST6, CTSD, CXCL12, CYP21A2, CYP4B1, DCLK1, DEGS1, DENND3, DKK2, DNAJA3, DSC1, DSG1, E2F2, EEF1A2, EGR2, EGR3, ELOVL4, EMP2, EPYC, ESR1,
FABP4, FBLN1, FBXO11, FGL2, FLG, FOXO1, FRZB, FUT1, GAS7, GNA15, GOLT1B, GPAA1, GPC1, GPR65, GPX3, GSTM3, GUSB, GZMK, HAUS3, HLA-DPB1, HLA-DQB1, HLA-DQB2, HOMER2, HOXA5, HOXD1,
HSPB8, IFI27, IFI6, IGF1, IGHMBP2, IL18, IPO13, ITGA4, ITGAM, ITIH5, ITPR3, JCHAIN, JMJD6, KCNK3, KCTD12, KLHDC2, KLHL20, KLK5, KLK7, KRT10, KRT19, LAMP5, LAP3, LDOC1, LGALS3BP,
LIF, LRRC15, LSM5, LSR, LXN, LY6E, LYPD1, MDM4, MKNK1, MLLT11, MMP11, MSLN, MT1M, MXRA5, NETO2, NKG7, NME3, NNMT, NPTX2, NR2F6, NR4A2, NVL, NXN, OLFML3, PAPSS2,
PDE2A, PELI1, PELO, PENK, PIEZO2, PKP2, PLA2G1B, PLAAT3, PLAT, PLEKHM1, PLPP2, PPM1B, PRDX2, PSAT1, PTGDS, PTP4A3, PTPRC, PTS, PXDN, PYCARD, QPRT, RABEP2, RARRES2, RBM26, RBP1,
RCBTB2, REEP1, RGS16, RGS2, RNASE1, RNF5, RP2, RTN1, SAMSN1, SCGB1D2, SCGB2A1, SCGB2A2, SCUBE2, SDC1, SDC3, SELENOP, SERPINA5, SERPING1, SERPINH1, SEZ6L2, SFRP1, SFRP4, SFTPD, SIGLEC1, SLC20A1,
SLC25A14, SLC30A1, SLC33A1, SLC34A2, SLC38A1, SLC39A8, SLCO3A1, SLIT2, SLPI, SOAT1, SPON1, SPON2, SRGN, SST, STAB1, STK10, STK17A, SUCO, TAC1, TAF11, TAX1BP3, TES, TFPI2, THAP11, THBS1,
TIMM17B, TIMP3, TLR2, TMEM45A, TMSB15A, TNNT1, TPPP3, TSPAN13, TSPAN7, TXNIP, TYROBP, UBA6, UBR4, UCHL3, UGT2B17, VCAM1, VEGFA, VNN1, VSIG4, WASF1, WDR26, WT1, ZNF586, ZNF83
